Gene set: Kras Wt G12D Overexpression GSE124627 1
Species: Homo sapiens
Database: Enrichr library RNAseq Automatic GEO Signatures Human
Study: GSE124627
Set type: genes differentially expressed between conditions of a GEO RNA-seq study

Up-regulated or higher (250):
TRIO, NOCT, MAP3K1, JUNB, SQSTM1, MTRNR2L12, ZNF607, FRMD6, NFKBIB, ZNF441, ZNF568, ZNF217, ZNF540, NR1D2, UBR5, ABL2, NBPF19, ZNF529, KLF10, ZNF569, CDC14A, GYS1, KDM5A, ARID4A, PGK1,
KMT2C, ZNF829, PTP4A1, ZNF585A, ZNF420, PPTC7, ZNF23, SIRT1, BRD4, ARRDC4, ARID4B, ATF3, NRIP1, PLEKHF2, TNFAIP3, TP53BP2, ZNF260, RIOK3, TIPARP, CRY1, BCOR, EGLN1, ZNF461, ZNF267, LCA5,
SYNJ1, ZFAND3, ZNF615, ZNF542P, ZNF44, KDM7A, GDAP1, KLHL28, RND3, RBPJ, UBR4, LATS2, PARP8, FGD6, CPEB2, LATS1, CEP95, AKIRIN2, KRAS, FRS2, TYW1B, GADD45A, ZNF14, PPM1D, ZNF844,
ZNF283, HIVEP2, RELB, MED13L, PFKFB4, MORC3, CPEB4, ANGPTL4, ZNF699, STK38L, FAM241A, IWS1, MTRNR2L6, GH1, FAM162A, NFAT5, SOD2, P4HA1, RNMT, QKI, ALDOA, NBPF14, NOPCHAP1, H4C3, OSGIN2,
SERTAD2, DHX29, ZNF292, POLR2A, MKLN1, SKIL, REV3L, NFKBIE, LDHA, JUN, CD2AP, MAFF, HIVEP1, HCFC2, REL, TBC1D8B, NUP58, CALD1, ZNF566, JMY, ATAD2B, TUFT1, ZNF571, RLF, MB21D2,
MTRNR2L8, SLU7, ISG15, IFIH1, IPMK, PHF3, HK1, FLNC, DDIT3, ELL, ZNF654, ZNF222, CTTNBP2NL, BLOC1S6, FGFR1OP2, BIRC3, RSPRY1, PER2, KDM5B, FOSL2, ZNF45, TMEM45A, PPP1R15A, ATXN3L, ENO2,
CREBRF, PLK2, ZNF383, NFKB2, HMOX1, CALB2, RSRC2, PPP1R12A, AFF4, RNF111, GPCPD1, KLHL24, NFKB1, SYNE1, WNK1, IFIT2, ASAP1, NBPF10, BACH1, BNIP3, CYLD, ZNF146, GTF2IP13, TAB2, FNDC3B,
ETS1, UAP1, ZNF160, AJUBA, TSC22D2, SNAPC1, KDM3A, PMAIP1, HK2, OSGIN1, KIAA1328, COL12A1, CHD7, RB1CC1, REST, RIGI, ZNF585B, ZNF10, TENT4B, KDM4B, ENAH, RIPK2, ZNF850, NIPBL, TXNRD1,
GADD45B, DDX60, ZNF442, FOXO3, FNIP1, ZNF570, CHD2, HERC5, DDIT4, ZNF184, ZNF317, ZFP30, TNIP1, ZNF221, PLCB4, H2BC5, TOGARAM1, ZNF451, GAGE2E, ZNF567, AEBP2, TEAD1, PDK1, CDK17, GPI,
FRK, TRIM37, SEC24A, AMOTL2, RC3H2, SYDE2, ANKZF1, MIPOL1, ZBTB10, ZNF225, ZNF433, ELAPOR2, UBXN7, ZNF721, ARRDC3, SECISBP2L, POU2F1, RBM24, MIMS1, SNHG32, PER1, BNIP3L, ZFP28, ZFP82, ZNF235

Down-regulated or lower (250):
POR, SRSF5, SLC12A2, SCD, SLC26A2, SRPRB, ERCC1, MME, TMEM181, FAABTP, ATP1A1, GGH, ALG8, GPAT3, CDCP1, ITM2B, DNAJC10, KDELR2, TFRC, SLC4A7, PPIA, SSR1, PLCG2, SEMA3C, ELOVL1,
SLC39A10, IL13RA2, ZMPSTE24, ATP2B1, PLD3, CD151, GOLT1B, APMAP, TIMP1, SLC7A5, SLC38A1, SELENOI, DBN1, MCM3, MARCHF6, LRP8, TUBA1B, INSIG1, FBN1, APLP2, KIF23, STEAP2, ACTB, TM4SF18, MFSD1,
LTBP2, PPT1, APP, PDIA4, CANX, ADAM9, SERPINH1, FAM3C, EEF1A1, KNL1, HACD2, CALR, JADE2, ICMT, UGGT1, NUP210, BUB1, CLDN12, STEAP3, AHNAK2, RNF145, DPY19L3, PPIB, ASPM, TOP2A,
RPN2, STEAP1, WLS, STT3A, STOM, SPP1, SPTLC1, ITGB1, RER1, ITPRID2, VIM, GLG1, SLC39A14, BSG, DAG1, SORL1, CTSC, SLC39A8, PIGK, ANTXR2, H2AZ1, CTSB, LAPTM4B, DDOST, LMAN2,
TPX2, TRAM1, PDIA6, BCAP31, SNX14, SCG2, HSP90B1, CPVL, VCL, TMBIM6, PSEN1, SLC39A6, NT5E, CYBA, LBR, PDIA3, SQLE, SLC29A1, REEP5, YIF1B, SLC5A3, SURF4, KTN1, HSPA8, PLBD1,
CD164, AXL, EMP1, ACSL3, ALG10B, SERINC3, HMGCR, ADGRG6, DCBLD2, DEGS1, RTN4, TMED10, RCN1, CDC50A, POGLUT3, PON2, CERS2, EMC1, DHCR24, ABHD2, ELOVL5, IQGAP1, AKAP12, LIPA, SERINC1,
ITGA4, CYP51A1, PRKCSH, MAGT1, TRPV2, SPCS3, FADS1, HSP90AB1, EIF4A2, TMX3, PLXNA1, CLPTM1, KIF20A, VGF, TMEM43, STT3B, DDX5, POFUT1, PRDX4, CTSL, SLC38A2, CPM, CALU, LDLR, ITGA3,
TSPAN3, SLC5A6, FKBP10, ANLN, VMP1, COLGALT1, TM4SF1, CD59, RTN3, PSAP, MERTK, HEXB, LMAN1, MT-CO3, ABCA1, GNS, TMEM245, ARL6IP1, HYOU1, RRBP1, TOR4A, CMTM6, ESYT1, CRH, F2RL1,
SLC9A7, KPNA2, EMP3, MKI67, TMX2, DPY19L1, FUCA2, SLC20A1, LRPAP1, PRNP, DHCR7, ITGA6, CCNB1, F2R, TMEM33, M6PR, NCEH1, PTDSS1, TUBA1C, POMGNT1, UBE4A, OS9, GLDC, NCLN, NFE2L1,
TNFRSF1A, SEC61A1, ACACA, MMP14, SLC27A4, PLAUR, RDH11, SREBF1, NEMP1, ATP13A3, CD63, PXDN, RPN1, SLC16A1, SNRPD2, DERL1, GANAB, TM9SF2, TM9SF3, NDC1, HACD3, EBP, TXNDC5, PLAU, ASPH
